Set: CPC010 VCAP 24H-BRD-K78385490-10.0
Species: Homo sapiens
Database: Enrichr library LINCS L1000 Chem Pert
Set type: genes differentially expressed after treatment with a drug or compound
Resource: https://clue.io/

Up-regulated or higher (225):
AASS, ABCA4, ABCD3, ABCF3, ACOT11, ACVR1, ADCY2, ADCYAP1, ADH5, AGPS, AIRIM, AKR1C3, ALDH18A1, ALDOB, ANKRA2, ANO1, ANO2, ANP32A, ANP32E, APBB2, APEH, APMAP, APOE, APPBP2, ARHGEF3,
ARIH2, ASIC2, ASMT, ASMTL, ATG9A, ATN1, ATP11A, ATP13A3, ATP5MJ, ATP8A1, AURKA, B9D2, BBIP1, BBS9, BCKDK, BCL10, BEX4, BRAP, C11orf71, C19orf53, C2CD2L, C5, CA4, CACNG4, CACNG5,
CADM4, CALM1, CALU, CASP6, CAV2, CBLL1, CCDC59, CCDC92, CCL25, CCNA2, CCND1, CD24, CD300A, CD44, CD55, CDC14A, CDC25B, CDC45, CDHR1, CEP68, CEP72, CERS4, CFH, CHRDL1, CNMD,
CNPPD1, COX7C, CRADD, CREB3L1, CTTN, CXCL5, CYP4F11, DCAF10, DCAF11, DCK, DDX4, DFFB, DNAH3, DNAH6, DNAI2, DNAJC6, DPF2, DPM2, DTNA, DYNC1LI1, EDA2R, EGOT, EIF1AX, EIF4EBP2, EIF4G3,
EPM2A, ERAL1, ERLIN1, ESYT1, EXOG, FAIM, FBXO41, FBXO9, FGA, FLJ42627, FOXG1, GADD45B, GHR, GHRHR, GNL2, GNRHR, GOLGA1, GRID2, GRM5, GRN, GTPBP1, HADHA, HAVCR1, HBB, HDC,
HEMK1, HHEX, HIGD1B, HIP1R, HLA-DMA, HLA-DRA, HLF, HNF4G, HNRNPA3, HOXB8, HS3ST1, HSD17B11, HTR3A, HTR5A, IQGAP1, ISYNA1, ITGBL1, JMJD7, JPT2, JUN, KCNJ12, KIF2C, KIR2DS5, KLHL21, LILRB3,
LONP2, LYRM1, MIA2, MPC2, MTMR7, NABP1, NCR3, NFKBIA, NKAPD1, NOX4, NPEPL1, P4HTM, PAX4, PAX8, PKLR, PKP3, PLCE1, PLXDC1, PLXNA1, PPFIBP2, PPIL2, PPP1CC, PPP1R14B, PPP2R5B, PRCP,
PRY, PSMB8, PTGDR, PTK2B, PTN, PTPN22, PTPRF, RADX, RAP1GAP, RBM15B, REEP4, RENBP, RHOV, RPA1, RPL18, RREB1, S100A13, SCYL3, SIRT3, SMYD3, SNCA, SORBS3, SOX11, SPAG7, ST8SIA3,
STIMATE, STXBP2, SYK, SYNGR3, TAF4, TALDO1, TANC2, TANK, TBC1D9, TCF12, TCP11L1, TCTN3, TDRD3, TENT4A, TIMM50, TLCD3A, TMEM230, TMEM97, TRIM13, UBQLN2, VWA7, WWC2, XBP1, ZC3H7B, ZNF132

Down-regulated or lower (126):
- NR0B2 (nuclear receptor subfamily 0 group B member 2)
- OXCT1 (3-oxoacid CoA-transferase 1)
- BBLN (bublin coiled coil protein)
- HESX1 (HESX homeobox 1)
- TIMM9 (translocase of inner mitochondrial membrane 9)
- ASIC1 (acid sensing ion channel subunit 1)
- RECK (reversion inducing cysteine rich protein with kazal motifs)
- DEGS1 (delta 4-desaturase, sphingolipid 1)
- ALDH9A1 (aldehyde dehydrogenase 9 family member A1)
- HROB (homologous recombination factor with OB-fold)
- DAXX (death domain associated protein)
- BICD2 (BICD cargo adaptor 2)
- C2CD2 (C2 calcium dependent domain containing 2)
- DLEC1 (DLEC1 cilia and flagella associated protein)
- STAT5B (signal transducer and activator of transcription 5B)
- ATP7A (ATPase copper transporting alpha)
- ADPRH (ADP-ribosylarginine hydrolase)
- FBN2 (fibrillin 2)
- DIAPH1 (diaphanous related formin 1)
- DGKA (diacylglycerol kinase alpha)
- HMBS (hydroxymethylbilane synthase)
- CD80 (CD80 molecule)
- HRH3 (histamine receptor H3)
- EFCAB14 (EF-hand calcium binding domain 14)
- HSF1 (heat shock transcription factor 1)
- CROCCP3 (CROCC pseudogene 3)
- APBA2 (amyloid beta precursor protein binding family A member 2)
- FXYD6 (FXYD domain containing ion transport regulator 6)
- EID1 (EP300 interacting inhibitor of differentiation 1)
- CAPNS1 (calpain small subunit 1)
- HACD3 (3-hydroxyacyl-CoA dehydratase 3)
- NUS1P3 (NUS1 pseudogene 3)
- UBE3C (ubiquitin protein ligase E3C)
- CHIC2 (cysteine rich hydrophobic domain 2)
- FBP2 (fructose-bisphosphatase 2)
- NFX1 (nuclear transcription factor, X-box binding 1)
- NR4A3 (nuclear receptor subfamily 4 group A member 3)
- ELK4 (ETS transcription factor ELK4)
- TMEM242 (transmembrane protein 242)
- LILRB3 (leukocyte immunoglobulin like receptor B3)
- ASAP3 (ArfGAP with SH3 domain, ankyrin repeat and PH domain 3)
- FLNB (filamin B)
- CDKN1A (cyclin dependent kinase inhibitor 1A)
- CTAG2 (cancer/testis antigen 2)
- FMR1 (fragile X messenger ribonucleoprotein 1)
- CYB5B (cytochrome b5 type B)
- AKAP9 (A-kinase anchoring protein 9)
- ELAVL1 (ELAV like RNA binding protein 1)
- NR0B1 (nuclear receptor subfamily 0 group B member 1)
- CD86 (CD86 molecule)
- CNIH1 (cornichon family member 1)
- H2BC8 (H2B clustered histone 8)
- GGNBP2 (gametogenetin binding protein 2)
- ATP6V1F (ATPase H+ transporting V1 subunit F)
- GP9 (glycoprotein IX platelet)
- SHTN1 (shootin 1)
- PSMG1 (proteasome assembly chaperone 1)
- GART (phosphoribosylglycinamide formyltransferase, phosphoribosylglycinamide synthetase, phosphoribosylaminoimidazole synthetase)
- NIPSNAP1 (nipsnap homolog 1)
- WNT6 (Wnt family member 6)
- TBC1D15 (TBC1 domain family member 15)
- BLOC1S1 (biogenesis of lysosomal organelles complex 1 subunit 1)
- CASP3 (caspase 3)
- CALM3 (calmodulin 3)
- IL1R1 (interleukin 1 receptor type 1)
- KCNK15 (potassium two pore domain channel subfamily K member 15)
- ALDOA (aldolase, fructose-bisphosphate A)
- ASB1 (ankyrin repeat and SOCS box containing 1)
- DUSP4 (dual specificity phosphatase 4)
- LSR (lipolysis stimulated lipoprotein receptor)
- ITGB4 (integrin subunit beta 4)
- RRS1 (regulator of ribosome synthesis 1)
- BAD (BCL2 associated agonist of cell death)
- TPD52L2 (TPD52 like 2)
- IHH (Indian hedgehog signaling molecule)
- TLR4 (toll like receptor 4)
- RGS10 (regulator of G protein signaling 10)
- MSH6 (mutS homolog 6)
- ACSL5 (acyl-CoA synthetase long chain family member 5)
- THNSL1 (threonine synthase like 1)
- CABIN1 (calcineurin binding protein 1)
- CAD (carbamoyl-phosphate synthetase 2, aspartate transcarbamylase, and dihydroorotase)
- TIMM17B (translocase of inner mitochondrial membrane 17B)
- MYL9 (myosin light chain 9)
- AJAP1 (adherens junctions associated protein 1)
- LINC00652 (long independently transcribed non-coding RNA 652)
- GATA2 (GATA binding protein 2)
- ANXA2P3 (annexin A2 pseudogene 3)
- IFRD2 (interferon related developmental regulator 2)
- COPB2 (coat protein complex I subunit beta 2)
- ATP2A3 (ATPase sarcoplasmic/endoplasmic reticulum Ca2+ transporting 3)
- DEPP1 (DEPP autophagy regulator 1)
- GAL (galanin and GMAP prepropeptide)
- NAV2 (neuron navigator 2)
- CR2 (complement C3d receptor 2)
- ADAM5 (ADAM metallopeptidase domain 5 (pseudogene))
- CD14 (CD14 molecule)
- PAICS (phosphoribosylaminoimidazole carboxylase and phosphoribosylaminoimidazolesuccinocarboxamide synthase)
- CCNF (cyclin F)
- AKTIP (AKT interacting protein)
- GNA11 (G protein subunit alpha 11)
- FKBP4 (FKBP prolyl isomerase 4)
- EVA1B (eva-1 homolog B)
- ZMYM2 (zinc finger MYM-type containing 2)
- GABRQ (gamma-aminobutyric acid type A receptor subunit theta)
- ATF5 (activating transcription factor 5)
- ATP6V1D (ATPase H+ transporting V1 subunit D)
- ABCA8 (ATP binding cassette subfamily A member 8)
- LMX1B (LIM homeobox transcription factor 1 beta)
- PRR14 (proline rich 14)
- SMNDC1 (survival motor neuron domain containing 1)
- IMPDH1 (inosine monophosphate dehydrogenase 1)
- TAF1 (TATA-box binding protein associated factor 1)
- ARPC5 (actin related protein 2/3 complex subunit 5)
- CLEC1B (C-type lectin domain family 1 member B)
- ANXA5 (annexin A5)
- SYPL1 (synaptophysin like 1)
- GRAMD4 (GRAM domain containing 4)
- HIF1AN (hypoxia inducible factor 1 subunit alpha inhibitor)
- EFNA4 (ephrin A4)
- BMAL1 (basic helix-loop-helix ARNT like 1)
- APOE (apolipoprotein E)
- BRAP (BRCA1 associated protein)
- JADE2 (jade family PHD finger 2)
- DSP (desmoplakin)
- CAPRIN1 (cell cycle associated protein 1)
